# LJP006 MCF10A 3H-canertinib-0.12

Organism: Homo sapiens
Source: Enrichr library LINCS L1000 Chem Pert
Set type: genes differentially expressed after treatment with a drug or compound
Resource: https://clue.io/

Up-regulated or higher (50):
ABHD4 RGS2 CPA3 NUSAP1 NNMT GPNMB ID3 TCF4 RHOBTB3 MAOA ID2 C1orf54 TFPI SERPINA3 SESN1 HMGN3 GREM1 BRD8 DEFB1 UCHL1 ATP1B3 EPHA3 ARL6IP5 C6orf62 CDKN1B
SPINK1 AKR1C3 TCN1 AQP1 XIST HAPLN1 NUPR1 DNAJB4 IGHM TLE4 DEPP1 FGFR3 VAV3 MZT2A PIR MGP PPP1R3C TSC22D3 HSPB8 CRYAB HOXA5 GJA1 TMT1A FGFR2 YBX3

Down-regulated or lower (100):
- HES1 (hes family bHLH transcription factor 1)
- HBEGF (heparin binding EGF like growth factor)
- TNC (tenascin C)
- TRD (T cell receptor delta locus)
- IER3 (immediate early response 3)
- SMAD3 (SMAD family member 3)
- HMGCS1 (3-hydroxy-3-methylglutaryl-CoA synthase 1)
- SPRY4 (sprouty RTK signaling antagonist 4)
- HBB (hemoglobin subunit beta)
- ARHGEF2 (Rho/Rac guanine nucleotide exchange factor 2)
- ZFP36L1 (ZFP36 like 1 zinc finger CCCH-type)
- SOX9 (SRY-box transcription factor 9)
- RPS6KA1 (ribosomal protein S6 kinase A1)
- AGAP1 (ArfGAP with GTPase domain, ankyrin repeat and PH domain 1)
- EPHA2 (EPH receptor A2)
- CARD10 (caspase recruitment domain family member 10)
- ETV1 (ETS variant transcription factor 1)
- CCN1 (cellular communication network factor 1)
- PLAT (plasminogen activator, tissue type)
- BHLHE40 (basic helix-loop-helix family member e40)
- TRDV3 (T cell receptor delta variable 3)
- MYO6 (myosin VI)
- EGR1 (early growth response 1)
- DUSP6 (dual specificity phosphatase 6)
- TMEM158 (transmembrane protein 158)
- SCGB2A2 (secretoglobin family 2A member 2)
- RPS4Y1 (ribosomal protein S4 Y-linked 1)
- TOX3 (TOX high mobility group box family member 3)
- STX1A (syntaxin 1A)
- EREG (epiregulin)
- LIF (LIF interleukin 6 family cytokine)
- VEGFC (vascular endothelial growth factor C)
- KRT81 (keratin 81)
- ETS1 (ETS proto-oncogene 1, transcription factor)
- PLAU (plasminogen activator, urokinase)
- IER2 (immediate early response 2)
- DDX3Y (DEAD-box helicase 3 Y-linked)
- PLAUR (plasminogen activator, urokinase receptor)
- CLDN4 (claudin 4)
- FOSL1 (FOS like 1, AP-1 transcription factor subunit)
- ANXA3 (annexin A3)
- OSBPL10 (oxysterol binding protein like 10)
- DUSP4 (dual specificity phosphatase 4)
- STK26 (serine/threonine kinase 26)
- KRT23 (keratin 23)
- SERPINB2 (serpin family B member 2)
- KLF10 (KLF transcription factor 10)
- CSNK1E (casein kinase 1 epsilon)
- MAFF (MAF bZIP transcription factor F)
- EGR3 (early growth response 3)
- PHLDA2 (pleckstrin homology like domain family A member 2)
- SPRY1 (sprouty RTK signaling antagonist 1)
- TUBB2A (tubulin beta 2A class IIa)
- CCL20 (C-C motif chemokine ligand 20)
- NELL2 (neural EGFL like 2)
- CXCL8 (C-X-C motif chemokine ligand 8)
- HMGA2 (high mobility group AT-hook 2)
- MAP2K3 (mitogen-activated protein kinase kinase 3)
- ADORA2B (adenosine A2b receptor)
- EFNB2 (ephrin B2)
- CXCL3 (C-X-C motif chemokine ligand 3)
- MYC (MYC proto-oncogene, bHLH transcription factor)
- EGR2 (early growth response 2)
- ALDH1A3 (aldehyde dehydrogenase 1 family member A3)
- GEM (GTP binding protein overexpressed in skeletal muscle)
- EMP1 (epithelial membrane protein 1)
- PHLDA1 (pleckstrin homology like domain family A member 1)
- LDLR (low density lipoprotein receptor)
- AREG (amphiregulin)
- ANKRD11 (ankyrin repeat domain 11)
- SPRY2 (sprouty RTK signaling antagonist 2)
- ADRB2 (adrenoceptor beta 2)
- EIF5A (eukaryotic translation initiation factor 5A)
- MCL1 (MCL1 apoptosis regulator, BCL2 family member)
- F12 (coagulation factor XII)
- F2RL1 (F2R like trypsin receptor 1)
- AZGP1 (alpha-2-glycoprotein 1, zinc-binding)
- SFRP1 (secreted frizzled related protein 1)
- FHL2 (four and a half LIM domains 2)
- TTC3 (tetratricopeptide repeat domain 3)
- SLC5A6 (solute carrier family 5 member 6)
- TFAP2B (transcription factor AP-2 beta)
- KCTD5 (potassium channel tetramerization domain containing 5)
- S100P (S100 calcium binding protein P)
- CXCL2 (C-X-C motif chemokine ligand 2)
- CXCL1 (C-X-C motif chemokine ligand 1)
- PTPN12 (protein tyrosine phosphatase non-receptor type 12)
- TFF1 (trefoil factor 1)
- IL1B (interleukin 1 beta)
- TGFA (transforming growth factor alpha)
- RBP4 (retinol binding protein 4)
- DUSP5 (dual specificity phosphatase 5)
- ARL4C (ARF like GTPase 4C)
- G0S2 (G0/G1 switch 2)
- ENC1 (ectodermal-neural cortex 1)
- KDM6B (lysine demethylase 6B)
- NET1 (neuroepithelial cell transforming 1)
- UAP1 (UDP-N-acetylglucosamine pyrophosphorylase 1)
- EHD1 (EH domain containing 1)
- RGS10 (regulator of G protein signaling 10)
